Set: LJP007 HA1E 24H-PD-0325901-0.04
Species: Homo sapiens
Database: Enrichr library LINCS L1000 Chem Pert
Set type: genes differentially expressed after treatment with a drug or compound
Resource: https://clue.io/

Up-regulated or higher (88):
- ASNS (asparagine synthetase (glutamine-hydrolyzing))
- BAMBI (BMP and activin membrane bound inhibitor)
- BST2 (bone marrow stromal cell antigen 2)
- CDH2 (cadherin 2)
- CEACAM1 (CEA cell adhesion molecule 1)
- CEACAM6 (CEA cell adhesion molecule 6)
- CFLAR (CASP8 and FADD like apoptosis regulator)
- COBLL1 (cordon-bleu WH2 repeat protein like 1)
- COL11A1 (collagen type XI alpha 1 chain)
- CXCL10 (C-X-C motif chemokine ligand 10)
- CXCL11 (C-X-C motif chemokine ligand 11)
- DDIT4 (DNA damage inducible transcript 4)
- DDX60 (DExD/H-box helicase 60)
- DHRS2 (dehydrogenase/reductase 2)
- DHRS7 (dehydrogenase/reductase 7)
- EDN1 (endothelin 1)
- EGF (epidermal growth factor)
- FOLR1 (folate receptor alpha)
- GADD45B (growth arrest and DNA damage inducible beta)
- GALNT10 (polypeptide N-acetylgalactosaminyltransferase 10)
- GBP1 (guanylate binding protein 1)
- H1-10 (H1.10 linker histone)
- H2BC8 (H2B clustered histone 8)
- HEPH (hephaestin)
- HERC6 (HECT and RLD domain containing E3 ubiquitin protein ligase family member 6)
- HERPUD1 (homocysteine inducible ER protein with ubiquitin like domain 1)
- HLA-B (major histocompatibility complex, class I, B)
- ICAM1 (intercellular adhesion molecule 1)
- IFI27 (interferon alpha inducible protein 27)
- IFI35 (interferon induced protein 35)
- IFI44 (interferon induced protein 44)
- IFI44L (interferon induced protein 44 like)
- IFI6 (interferon alpha inducible protein 6)
- IFIH1 (interferon induced with helicase C domain 1)
- IFIT1 (interferon induced protein with tetratricopeptide repeats 1)
- IFIT3 (interferon induced protein with tetratricopeptide repeats 3)
- IFIT5 (interferon induced protein with tetratricopeptide repeats 5)
- IL13RA1 (interleukin 13 receptor subunit alpha 1)
- INHBA (inhibin subunit beta A)
- IQGAP1 (IQ motif containing GTPase activating protein 1)
- IRF7 (interferon regulatory factor 7)
- IRF9 (interferon regulatory factor 9)
- ISG15 (ISG15 ubiquitin like modifier)
- ISG20 (interferon stimulated exonuclease gene 20)
- KRT14 (keratin 14)
- KRT19 (keratin 19)
- KRT7 (keratin 7)
- LAMP3 (lysosome associated membrane protein 3)
- LOX (lysyl oxidase)
- MAP3K8 (mitogen-activated protein kinase kinase kinase 8)
- MX1 (MX dynamin like GTPase 1)
- NEBL (nebulette)
- NEDD9 (neural precursor cell expressed, developmentally down-regulated 9)
- NFE2L2 (NFE2 like bZIP transcription factor 2)
- NFKBIA (NFKB inhibitor alpha)
- NUPR1 (nuclear protein 1, transcriptional regulator)
- OAS1 (2'-5'-oligoadenylate synthetase 1)
- OAS2 (2'-5'-oligoadenylate synthetase 2)
- OAS3 (2'-5'-oligoadenylate synthetase 3)
- OXTR (oxytocin receptor)
- PAPSS2 (3'-phosphoadenosine 5'-phosphosulfate synthase 2)
- PEG10 (paternally expressed 10)
- PENK (proenkephalin)
- PIP5K1B (phosphatidylinositol-4-phosphate 5-kinase type 1 beta)
- PLCB4 (phospholipase C beta 4)
- PLSCR1 (phospholipid scramblase 1)
- RBKS (ribokinase)
- RIGI (RNA sensor RIG-I)
- RSAD2 (radical S-adenosyl methionine domain containing 2)
- S100A10 (S100 calcium binding protein A10)
- SCGB2A2 (secretoglobin family 2A member 2)
- SERPINE1 (serpin family E member 1)
- SLC38A1 (solute carrier family 38 member 1)
- SP100 (SP100 nuclear body protein)
- SRRM2 (serine/arginine repetitive matrix 2)
- STAT1 (signal transducer and activator of transcription 1)
- SULF1 (sulfatase 1)
- TCIM (transcriptional and immune response regulator)
- THBS1 (thrombospondin 1)
- TNF (tumor necrosis factor)
- TNFSF10 (TNF superfamily member 10)
- TPD52L1 (TPD52 like 1)
- TRIM2 (tripartite motif containing 2)
- TRIM22 (tripartite motif containing 22)
- USP6NL (USP6 N-terminal like)
- VDR (vitamin D receptor)
- XAF1 (XIAP associated factor 1)
- YPEL5 (yippee like 5)

Down-regulated or lower (52):
- A2M (alpha-2-macroglobulin)
- ADGRA3 (adhesion G protein-coupled receptor A3)
- ALDH1A3 (aldehyde dehydrogenase 1 family member A3)
- C7 (complement C7)
- CHI3L1 (chitinase 3 like 1)
- CLEC2B (C-type lectin domain family 2 member B)
- CLEC3B (C-type lectin domain family 3 member B)
- COL4A5 (collagen type IV alpha 5 chain)
- COL6A1 (collagen type VI alpha 1 chain)
- COL6A2 (collagen type VI alpha 2 chain)
- COL6A3 (collagen type VI alpha 3 chain)
- CP (ceruloplasmin)
- CTBP2 (C-terminal binding protein 2)
- DCHS1 (dachsous cadherin-related 1)
- DNAJB6 (DnaJ heat shock protein family (Hsp40) member B6)
- DUSP6 (dual specificity phosphatase 6)
- ENG (endoglin)
- EPAS1 (endothelial PAS domain protein 1)
- F13A1 (coagulation factor XIII A chain)
- F3 (coagulation factor III, tissue factor)
- FAM3C (FAM3 metabolism regulating signaling molecule C)
- FJX1 (four-jointed box kinase 1)
- FOSL1 (FOS like 1, AP-1 transcription factor subunit)
- FOXF1 (forkhead box F1)
- GEM (GTP binding protein overexpressed in skeletal muscle)
- GLRX (glutaredoxin)
- GPX3 (glutathione peroxidase 3)
- HMGA2 (high mobility group AT-hook 2)
- HMGB3 (high mobility group box 3)
- IGF2BP3 (insulin like growth factor 2 mRNA binding protein 3)
- JAM3 (junctional adhesion molecule 3)
- LAPTM4B (lysosomal protein transmembrane 4 beta)
- LPAR2 (lysophosphatidic acid receptor 2)
- MMD (monocyte to macrophage differentiation associated)
- NRP1 (neuropilin 1)
- PAMR1 (peptidase domain containing associated with muscle regeneration 1)
- PCSK1 (proprotein convertase subtilisin/kexin type 1)
- PHLDA1 (pleckstrin homology like domain family A member 1)
- PLA2G2A (phospholipase A2 group IIA)
- PLTP (phospholipid transfer protein)
- PRKAR2B (protein kinase cAMP-dependent type II regulatory subunit beta)
- PRKCH (protein kinase C eta)
- PTGS1 (prostaglandin-endoperoxide synthase 1)
- RRP12 (ribosomal RNA processing 12 homolog)
- SELENOP (selenoprotein P)
- SOX9 (SRY-box transcription factor 9)
- SRPX (sushi repeat containing protein X-linked)
- STAB1 (stabilin 1)
- STC1 (stanniocalcin 1)
- SYNM (synemin)
- YBX3 (Y-box binding protein 3)
- ZNF589 (zinc finger protein 589)
